Organism: Homo sapiens
Source: Harmonizome dataset CM4AI KOLF21J CRISPRi Gene Perturbation Atlas
Set type: gene perturbation
Association: gene-gene perturbation associations by differential expression of gene A following perturbation of gene B
Measurement: gene expression by RNA-seq

Increased expression (207):
PRSS22, TEKT5, VWA7, IFIT1B, HPX, C9, S1PR1, TNMD, GP1BB, APOH, HES4, EPHB3, LRG1, ANXA8, AHSG, MPL, HRG, PLN, GPRC6A, POU4F1, LOC124903233, DNAI7, RAD9B, ERVW-1, NYX,
OR52P1, EPHX4, LHFPL7, GJB1, OSGIN1, USP27X, NDST4, ADRB2, PPBP, SERPINA10, SMIM43, RXFP2, ROBO4, MS4A4A, CEMP1, SLC30A2, GPR21, RAPSN, NMUR1, LY6S-AS1, ITIH6, MRC1, PRDM13, H2BK1, ABCA4,
SLC37A2, S100A5, OR1F1, DRGX, IL18R1, FABP12, MS4A14, NCKAP1L, PAX3, GOT1L1, OR5P3, P2RY6, ALDOB, TAS1R1, WNT9B, TBXT, MS4A5, GATA2, ABCA8, OR52E5, TMPRSS4, ABCC11, CFAP65, CYP2C9, EIF2S3B,
SPEGNB, ELOVL3, SPEM1, RCVRN, CFAP45, NHLRC1, SLC22A11, ARHGDIB, ZNF99, CIBAR2, FAM153A, LIPC, CD300LG, PCDHA2, LY6L, ARL5C, PCDHB15, TNFRSF17, HPR, CXCL16, CACNA1S, PEAK3, IL5, PCDHGA9, MAEL,
SLC13A1, GSTT2B, LEPROT, C2orf66, SLC32A1, GOLGA6A, GOLGA6B, PCDHGA3, TARS2, BRD3, FNDC8, AGR3, ANKRD62, ZMYND10, PHOSPHO1, PCDHGB1, A3GALT2, IL17REL, CCDC152, LIMCH1, OR52K1, TAT, TCAP, CCNI2, EFCAB12,
INSL6, PLA2G2D, C22orf31, EVI2A, FCER1G, RGS8, SLC38A3, SCNN1B, SERPINA6, VWA3A, DSC1, ZFP92, TTC16, SAMD7, ZC3H11D, RBM24, GOLGA8K, RNF222, IRX4, PASD1, SHBG, THEM5, IRX1, DNAH8, TMPRSS13,
TMPRSS15, GPRC5D, TCN1, AADACL4, WFDC13, GCM2, FAM81B, PPEF2, ERAP2, NUTM2A, BOLA2, FGF17, LRRC74B, ZC3H3, CHRM4, SNCB, SMAD2, CHRNA9, MPZL2, MMP21, LRRC69, NPC2, CRYGN, ENOSF1, CD302,
DHX9, TES, ASMT, TLE5, GPR26, TIGD7, PCDHB12, SLC2A1, AKT1, ABHD1, PDCD4, FBH1, PDE12, PPIP5K1, EIF3CL, DHX38, UBE2G2, STRADA, DUSP4, GTPBP6, UBQLN1, SP110, TMEM25, PDE10A, EPB41L2,
FSIP2, UBXN1, HADHA, ZNF730, BICC1, RNF141, KIF1B

Decreased expression (88):
IRF9, RASSF6, ZNF713, SIGIRR, PHGDH, TEX15, ZBTB24, CETN3, SMIM14, NXT1, CDH12, LPAR5, BTLA, TMPRSS11D, NME5, PTGER4, FGF8, SP6, C11orf87, NUDT18, TMEM79, SGPP2, DDX47, NSG2, INCA1,
PHF24, CES4A, NPIPB7, GLB1L2, CRYBA1, MEIS1, ETNPPL, FAM163A, ARHGAP9, INSYN1, SMIM3, POPDC3, DCLK3, SDC2, INO80D, HS6ST2, KCNMB2, ELMO3, SIK1, KIF3C, RAP2B, EXOSC7, PRX, ARHGEF40, CLDND1,
FAM204A, MGRN1, MED19, INHBA, TMEM171, KCNK13, FLAD1, SLC27A2, CENPB, GNB4, EEF1AKMT1, SEPTIN3, METTL8, CPNE3, RPL28, CHAC2, GARIN1B, SCD5, CDH3, DDX6, SREK1IP1, TIPARP, SLC22A8, CAPN3, DYNLL1,
SH3RF3, ESYT2, SYNDIG1, SUCLG1, NUDC, SRGAP3, MMP23B, ARL16, STK26, BICD2, NAA15, TXNDC9, RASSF1

Set: ACAP1
ArfGAP with coiled-coil, ankyrin repeat and PH domains 1.  (NCBI Entrez Gene Database, 9744)
